# Dantrolene

Organism: Homo sapiens
Source: Enrichr library LINCS L1000 Chem Pert Consensus Sigs
Set type: genes differentially expressed after treatment with a drug or compound
Resource: https://maayanlab.cloud/sigcom-lincs/#/Download

Up-regulated or higher (247):
AKR1C1, AMBP, HSPH1, SIGMAR1, SUN1, NXN, CAMSAP2, ADCY1, PEG10, CXCL10, ACTB, ATP13A3, DDX19A, CD40, SRC, SLBP, SLC25A15, TTR, CD320, FANCG, KIF14, RBFOX2, HOXD1, SFTPC, GINS1,
FARP1, SHCBP1, FGL1, LUM, SCGB2A1, MCM10, CTSZ, MICALL1, ELF4, PLK1, FASTKD3, CFH, FAM3C, DICER1, EFR3A, IFRD2, PCNA, IARS2, HIC2, MCM4, PTPN3, MT1G, GLS, AGRN, TUBB6,
SAMD4A, TPBG, G3BP1, LSM5, HABP2, DPYD, CKLF, NT5E, ITIH2, WASHC4, CYP4B1, EFHD1, EXT1, HHEX, NCAPD3, MT1E, SLC20A1, PSIP1, KCNA5, MT1H, RAD1, MCM5, TRAPPC4, SRSF1, A2M,
SKP2, TSPAN4, DNAAF5, FST, CELA3B, SDC2, SPP1, ADIRF, CP, NOL11, DEK, JCHAIN, ID1, IL1RAP, ERLIN1, ASGR2, AKR1C2, NFATC4, RELN, SWAP70, APOB, GTSE1, IGF2BP3, NUP85, SHOX2,
DPYSL3, GYG2, ISYNA1, PPP1R1A, AHSG, SDC1, HAPLN1, VTCN1, EIF2S3, LMO2, PSMD5, PLAAT3, PDGFD, ATAD2, LOXL1, PUDP, GNA11, MXRA8, POLE3, CCP110, MTRR, STIMATE, IKZF1, TFPI2, PLA2G4A,
IDO1, MYH10, PLCXD1, TM4SF4, TRIP13, ZMIZ1, NOP56, PDGFA, PRPF4, HAMP, ZNF512B, CSF2RB, CHAC1, AGPAT5, PLXNB2, AURKB, CISH, ALB, TGFB1, IPO13, SCGB1D2, CXCL14, APOBEC3B, PCLAF, NSD2,
ZNF395, FANCI, PDCD10, SPINK1, SLC37A4, RGS5, FEN1, IFIT3, PFN2, RIN2, STEAP3, MRTO4, FGFR3, MN1, TESK1, MT1M, LRRC15, TNS3, PLXNA2, EIF5A, MT1F, CRP, GBP1, APOH, MRPL12,
PLEKHM1, INA, MTHFD1, SRM, SLCO4A1, KANK1, PLS3, CA2, C4BPA, NNMT, LCP1, AHR, RGL1, NUP62, TFRC, PAK1IP1, CEP170, SSBP2, COL1A2, LMNB1, ORM1, CCL19, ORC1, SERPING1, LY6E,
LGALS3BP, DLC1, MYBL2, FKBP4, TIMP1, ST3GAL5, CHI3L1, UBE2C, MET, SLC29A1, CFB, AASDHPPT, HSD17B2, PCGF3, TENT4A, MGLL, CCDC86, TXNDC9, COL8A2, CAV1, RTN2, TMEM158, TFR2, NR0B2, TXN,
CXCL9, MELK, ARNT2, COL3A1, LYN, THAP11, AMIGO2, CILP, MICAL2, STT3A, SERPINA6, CXCL11, MTCL1, CHN2, GCHFR, PMM2, FGFR2, SERPINA7, CXCL2, RBPMS, MSH2, UGDH

Down-regulated or lower (248):
ABCG1, ABCG2, ABHD4, ABLIM1, ACAT2, ACYP2, ADD3, AHCYL2, AHNAK, AKAP12, ALDH1A3, ALDH3B2, AMACR, ANO1, ANXA6, AOC1, AQP3, ARHGAP6, ARHGEF3, ASAP2, ATF3, ATP8A1, BAALC, BBOX1, BCL2A1,
BCL3, BHLHE41, BMP7, BRD2, C2CD2, CAMK2N1, CAMLG, CARMIL1, CCL20, CCNB1IP1, CD14, CD2, CD36, CD3D, CD8A, CDK19, CEACAM5, CGRRF1, CHODL, CHRDL1, CIAO3, CLCA2, CLCN3, CLDN7, CLDN8,
CNOT4, COBL, COX7A1, CRABP2, CRIP1, CRYAB, CSGALNACT1, CSRP2, CSTA, CXADR, CXCL5, CXCL8, CYCS, DACH1, DDIT3, DDIT4, DHRS7, DIAPH2, DNMBP, DOK5, DSP, E2F2, EDN3, EFNB2, EMX2,
ENC1, ENO2, ETNPPL, EYA2, F2R, F8, FAM107A, FAM171A1, FAR2, FAXDC2, FCN1, FMO1, FOSL2, FOXG1, FOXO4, FXYD3, GABARAPL1, GATA6, GM2A, GPM6A, GPM6B, GSTA4, GSTK1, GTPBP8, HAS2,
HEPH, HERPUD1, HIGD2A, HMG20B, HMOX1, HSD11B2, HTATIP2, IDI1, IL1RN, IL2RG, ISLR, KAZN, KLF2, KLHL24, KLK10, KLK11, KLK6, KLK7, KLRC3, KLRF1, KRT13, KRT14, KRT6A, LCK, LCN2,
LGALS2, LGR5, LRRC19, LTBP1, LY6D, MAGED2, MAP1LC3B, MAP2K5, MAST4, MATN2, MCOLN1, METRN, MKRN1, MSLN, MSMO1, MSRB2, MUC4, MUC5B, MXI1, MYLK, MYO6, NCOA1, NDRG1, NDUFA1, NEBL,
NELL2, NIPSNAP1, NPDC1, NPR3, NR3C1, NR4A2, NRN1, NSDHL, NTRK2, NUPR1, NUSAP1, ODAM, OPTN, PAGE4, PAK1, PDZK1IP1, PELI2, PENK, PGAM1, PHACTR1, PI3, PIK3IP1, PITPNC1, PLAT, PLCB1,
PLP1, PMP2, PNRC1, PPBP, PRKCQ, PRKD1, PRR5L, PRSS21, PSAP, PTCH1, PTGS2, PTX3, PUF60, RAB6A, RARRES1, RASGRP1, RBP1, RCBTB2, RELB, RETREG1, RGS4, RNF167, ROBO1, S100A14, S100A7,
S100A8, S100A9, S100P, SELL, SEMA6A, SERINC5, SERPINB2, SERPINB3, SERPINB6, SH3YL1, SLC16A4, SLC1A1, SLC26A3, SLC2A3, SLC44A4, SLC6A14, SLC6A8, SORBS2, SPARCL1, SPOCK2, SPRR1B, SYNC, SYT11, TAC1, TARBP1,
TARP, TBX3, TCF21, TCN1, TFDP2, TFF1, TGFBR3, TMEM100, TMEM135, TMSB15A, TNFAIP3, TNFRSF1B, TNFSF13, TRIM29, TSC22D3, TSPAN1, TSPAN8, UST, VASH2, VCAN, YPEL5, ZNF185, ZYX
